valproic acid-409
Homo sapiens, Harmonizome dataset CMAP Signatures of Differentially Expressed Genes for Small Molecules

Set type: small molecule perturbation
Association: gene-small molecule associations by differential expression of gene following small molecule perturbation
Measurement: gene expression by microarray

Increased expression (97):
ACAP1 ARMH3 ASCL1 ATXN7L3B BATF3 BCAT1 BST2 C2CD2L CAMLG CANT1 CAPN10 CCNG2 CCSER2 CD2AP CDS2 CLCN3 CREB3 CTNNBIP1 DDAH2 DNAJC10 DUS2 ECI2 EMC1 EPOR FANCF
FKBP8 FYN GBA1LP GJB3 GK GM2A GNB5 GPR65 GRIK5 GSK3A GTF3C1 IFI16 IGF1 ILRUN IRGQ JUP KIF21B KIF5C LGALS8 LMAN2L LONP2 MAPK9 MARCKS MFSD12 MPV17
MVK MYOC NCOA1 NF1 NRGN PCOTH PDE6D PDSS2 PEX14 PLCL2 PLD3 PLPPR2 PMS2P2 POGLUT2 POMT1 POR PRKAR2B PRKRIP1 PTN PTTG3P RAB33B RAB8B RGP1 RIPOR1 RNF144A
RPS6KA2 RUSF1 SDHAF1 SEZ6L SIDT2 SLC25A17 SLC2A3 SLC4A2 SPINT1 SRPK2 ST6GALNAC4 TM7SF2 TMEM127 TMEM184B TPD52L1 TSPAN13 TSPYL2 VPS13D XPNPEP2 ZC2HC1A ZEB1 ZNF211

Decreased expression (100):
- ACP5 (acid phosphatase 5, tartrate resistant)
- ADAMTS6 (ADAM metallopeptidase with thrombospondin type 1 motif 6)
- AGMAT (agmatinase (putative))
- AHSP (alpha hemoglobin stabilizing protein)
- APOL6 (apolipoprotein L6)
- ARMC6 (armadillo repeat containing 6)
- ASPSCR1 (ASPSCR1 tether for SLC2A4, UBX domain containing)
- AVEN (apoptosis and caspase activation inhibitor)
- BRME1 (break repair meiotic recombinase recruitment factor 1)
- C1R (complement C1r)
- C2 (complement C2)
- CAMKV (CaM kinase like vesicle associated)
- CCDC85C (coiled-coil domain containing 85C)
- CD5 (CD5 molecule)
- CFAP70 (cilia and flagella associated protein 70)
- CLEC1B (C-type lectin domain family 1 member B)
- CLUHP3 (CLUH pseudogene 3)
- CST8 (cystatin 8)
- DENND4C (DENN domain containing 4C)
- DOC2A (double C2 domain alpha)
- DYNC1I1 (dynein cytoplasmic 1 intermediate chain 1)
- ECE2 (endothelin converting enzyme 2)
- ECSIT (ECSIT signaling integrator)
- ELP3 (elongator acetyltransferase complex subunit 3)
- F7 (coagulation factor VII)
- FGFBP1 (fibroblast growth factor binding protein 1)
- FHIT (fragile histidine triad diadenosine triphosphatase)
- GABPA (GA binding protein transcription factor subunit alpha)
- GRIA4 (glutamate ionotropic receptor AMPA type subunit 4)
- GTF2I (general transcription factor IIi)
- GUCA2A (guanylate cyclase activator 2A)
- HAMP (hepcidin antimicrobial peptide)
- HDAC5 (histone deacetylase 5)
- HOXC6 (homeobox C6)
- HSPB3 (heat shock protein family B (small) member 3)
- HTR3B (5-hydroxytryptamine receptor 3B)
- IL19 (interleukin 19)
- IL22RA1 (interleukin 22 receptor subunit alpha 1)
- INHA (inhibin subunit alpha)
- IRS4 (insulin receptor substrate 4)
- ITGA8 (integrin subunit alpha 8)
- KHDRBS2 (KH RNA binding domain containing, signal transduction associated 2)
- KLK11 (kallikrein related peptidase 11)
- KRI1 (KRI1 homolog)
- LANCL2 (LanC like glutathione S-transferase 2)
- LEFTY1 (left-right determination factor 1)
- LENEP (lens epithelial protein)
- LMCD1 (LIM and cysteine rich domains 1)
- LMNB1 (lamin B1)
- LOC100129361
- LPAR3 (lysophosphatidic acid receptor 3)
- MILR1 (mast cell immunoglobulin like receptor 1)
- MRPL12 (mitochondrial ribosomal protein L12)
- MS4A6A (membrane spanning 4-domains A6A)
- MTHFS (methenyltetrahydrofolate synthetase)
- MXRA5 (matrix remodeling associated 5)
- MYC (MYC proto-oncogene, bHLH transcription factor)
- NRSN2 (neurensin 2)
- OMG (oligodendrocyte myelin glycoprotein)
- OPRPN (opiorphin prepropeptide)
- P2RY2 (purinergic receptor P2Y2)
- PADI1 (peptidyl arginine deiminase 1)
- PAX1 (paired box 1)
- PCOLCE2 (procollagen C-endopeptidase enhancer 2)
- PEF1 (penta-EF-hand domain containing 1)
- PSG11 (pregnancy specific beta-1-glycoprotein 11)
- PTPRN (protein tyrosine phosphatase receptor type N)
- PTPRT (protein tyrosine phosphatase receptor type T)
- RABL3 (RAB, member of RAS oncogene family like 3)
- RASAL1 (RAS protein activator like 1)
- RASL12 (RAS like family 12)
- RBM14 (RNA binding motif protein 14)
- RCAN2 (regulator of calcineurin 2)
- RNF121 (ring finger protein 121)
- RNF220 (ring finger protein 220)
- RTL10 (retrotransposon Gag like 10)
- SH2D4A (SH2 domain containing 4A)
- SH3BP1 (SH3 domain binding protein 1)
- SLC35H1 (solute carrier family 35 member H1)
- SNHG3 (small nucleolar RNA host gene 3)
- TASL (TLR adaptor interacting with endolysosomal SLC15A4)
- TBXT (T-box transcription factor T)
- TFAP4 (transcription factor AP-4)
- TGM5 (transglutaminase 5)
- TMEM143 (transmembrane protein 143)
- TMEM242 (transmembrane protein 242)
- TMEM51 (transmembrane protein 51)
- TNFSF13 (TNF superfamily member 13)
- TPM3 (tropomyosin 3)
- TRAPPC14 (trafficking protein particle complex subunit 14)
- TTC27 (tetratricopeptide repeat domain 27)
- UBXN8 (UBX domain protein 8)
- VEZT (vezatin, adherens junctions transmembrane protein)
- VWF (von Willebrand factor)
- WDR43 (WD repeat domain 43)
- ZBTB38 (zinc finger and BTB domain containing 38)
- ZKSCAN3 (zinc finger with KRAB and SCAN domains 3)
- ZNF408 (zinc finger protein 408)
- ZNF778 (zinc finger protein 778)
- ZPBP (zona pellucida binding protein)
